# Neomycin-877 mg/kg in Corn Oil-Rat-Kidney-3d

Organism: Rattus norvegicus
Source: Enrichr library DrugMatrix
Set type: genes differentially expressed in rat or human cells and tissues after a compound
Resource: https://ntp.niehs.nih.gov/drugmatrix/

Up-regulated or higher (311):
Rps8 Pdzk1ip1 Acsm2 Acat1 Rpl18 Ndfip1 Odc1 Pccb Itm2c Cox19 Luc7l2 Umod Nupr1 Dstn Hikeshi Serf2 Eif4a1 Cdkn1c Cox5a Capg Pts Rps3a Nme2 S100a13 S100a1 Wdfy1
Cxxc5 Cd3d Ldha Micos10 Rita1 Eif5 Tmub1 Tyrobp C1qbp Rpl12 Enpep Hadh Ywhah Ldhb Plod2 Cd63 Naxe Tspan12 Mrps23 Csde1 Clcnka Tmem50a RGD1561181 Atp6ap2 Vps29
Apoo Abca2 Wls Trappc6a Rps6 Mgst1 Hspa8 Pex5 Il15 Cdr2 Smpd1 Hao2 Crym Anpep Slco4a1 Rpl29 Rpl35a Tspan3 Cggbp1 Prdx1 Atp6v1f Igfbp5 Cr1l Fads1 Tacstd2
Psmd6 Slc4a4 Pyroxd2 Rpl21 Dst Grn Gpha2 Vdac2 Wbp2 Rps20 Sub1 Gsta2 Psma2 C13h1orf116 Mtarc2 Psma6 Ndufs2 Tmem14c Ppp3ca Mat2b Calb1 Psmb3 Srsf5 Ces1c Dynll1
Btf3 Rfc1 Rps10 Farsb Plpbp Tmed7 Fmo1 Urod Babam2 Cpt1a Osgin1 Ppp1ca Emc3 Tmem256 Spp2 Cndp1 Coa5 Araf Akr1b1 Lamtor1 Eps8 Eif4e Pacsin2 Fam180a Ssr2
Cltc Rps17 Rheb Trappc2 Rps15 Tm9sf2 Prdx2 Psma5 Tmlhe Txndc15 Fhl1 Rraga Gk Rnls Lmbrd1 Tram1 Pdlim4 Fcgrt Psmd13 Cops9 Itpa Cdc42 Pip4k2c Skap2 Calm2
Cryz Cdo1 Ammecr1l Mcee Iah1 Atp5mc3 Trak1 C1qb Ctsl Hk1 Fkbp5 Agrn Mccc1 Kansl2 Mgp Anxa5 Vim Cpq Chmp6 Tpd52l1 Ugdh Tomm34 Nprl2 HIST1H4B Ppp1cc
St3gal6 LOC690109 Fbln5 Isyna1 Anapc5 Psmb7 Psme4 Osbpl9 Pttg1ip Rhcg Cuta Vps25 Slc12a2 Mrps33 Cnppd1 Uqcrc2 Ap2m1 Ppp3r1 Mtch2 Nit2 Atp5mc2 Atp1b1 Tmem176a Rpl6 Smad4
LOC103690178 Slc4a11 Pcbp1 Anxa1 Ppp1r1a Ahdc1 Sult1c2a Ubl3 Atp5pb Snx3 Cops4 Akr7a3 Ndufs7 Plau Psme1 Ypel3 Yipf5 Xpo1 Sephs2 Slc7a12 C18h18orf32 Psmc1 Zfand6 Atp5f1a Derl1
Irf7 Clns1a Acyp1 Lamtor4 Ptgds Rbbp7 Sypl1 Abhd17c Cryab Mrpl17 Trir Copa Selenof Npc2 Serp1 C2cd5 Jtb Sod1 Upb1 Arl2bp L1cam Gbe1 Mal2 Lrrc42 Rab11a
Rnf128 Nipsnap1 Rack1 Slc31a2 Picalm Chmp5 Gclm Cyp4a8 Kgd4 Septin4 Spon1 H1f0 Ppp1r1b Atp6v0b Ndufb8 Anapc11 Cnn3 Timm8a1 Ren Rpl39 Sostdc1 Eif2s2 Dcn Slc25a30 Pkig
Zfyve21 Gars1 Mtmr11 Nat8f3 Gstt3 C1h11orf58 Ggh Pacc1 Efr3a S100a4 Tns1 Dao Arl6ip5 Cyp2e1 Ccr5 Ostf1 Tst Rhoc Polr2g Golga7 Usp14 Dpp7 Pef1 Spp1 Samm50
Pmvk Oplah C10h5orf15 Gstp1 Stt3b Rpl32 Ciapin1 Ahcy Ccni Lrpprc

Down-regulated or lower (289):
Sesn1, Fn3k, Psph, Tubb4b, Calml4, Prlr, Hspe1, Tgoln2, Ankrd10, Fibp, Glb1, Slc22a1, Ddc, Slc22a2, Ccdc47, Plekhf1, Pnp, Cisd1, Mrps35, Slc19a1, Cwc27, Psmd4, Clp1, Pah, Acsl3,
Bsg, Popdc2, Dohh, Gsta3, Slc2a5, Tcp1, Dusp3, Map4k3, Prph, Prxl2b, P4hb, Ltap1, Mrpl15, Acad8, Sc5d, Igfbp3, Kcna2, Adora3, LOC100125365, Igsf11, Mif, Napa, Klc1, Banf1, Plac8,
Trap1, Pklr, Aldh6a1, Inhbe, Aifm1, Pitpnb, Dis3l, Ndufa5, Rpl10a, Trim35, Epcam, Rarres2, Rnasek, Dcxr, Prss8, Cx3cl1, Elovl1, Herpud1, Dnaaf9, Lhpp, Eef2, Cycs, Dus1l, Hadhb, Sec11c,
Gadd45a, Rbp1, Adh1c, Acaa2, Dram2, Rps19, Rexo2, Aspa, Atp6v0e2, Pip4k2a, Dpp4, Hibadh, Glod5, Akr1a1, Immt, UGT1A6, Phb2, Nptxr, Atp13a1, Tpcn1, Coprs, Spcs3, Gpx3, Perp, Churc1,
Gdi2, Tgm2, Ibsp, Plbd2, Timm17a, Tagln2, Furin, Prodh2, Slc22a18, Suclg1, Dars1, Mrfap1, Psmd2, Papss1, Mag, Btg2, Atp2b1, Sumo3, Dync1i2, Pmpca, Nedd4, Sert1, Hmga2, Dusp2, Mrps5,
Glmp, Agxt2, Msmo1, Puf60, Pgk1, Eif4g2, Bri3, Hspa5, Gldc, Ptcd3, Sec11a, Tsen34, Pdcd6ip, Clpx, Nlrp6, Cxcl16, Hnrnpk, Tprg1l, Pnrc2, Snrpb, Atp6v1a, Anp32a, Nlgn2, Loxl1, Pcca,
Cela1, Fh, Selenop, Comt, Ehd1, Kiaa1191, Faap24, Mfn2, Gucy1b2, C13h1orf115, Hmgn1, Nrep, Slc16a1, Txnip, Ndrg1, G6pc1, Rnpep, Fahd2a, Capn15, Mmp2, Jun, Hdac6, Hnrnpm, Slc27a2, Acadvl,
Scnm1, Amfr, Gclc, Ezr, Fbh1, Abhd14b, Kdelr2, Rida, Defb1, Rbpms2, Prpsap2, Rps11, Galnt11, Etfb, Dlat, Ip6k1, Gfm1, Tln1, Tmpo, Pecr, G0s2, Atp5f1d, Slpi, Clta, Lamtor3,
Rpsa, Cideb, Wdr1, Calm3, Fxyd2, Cxcl12, Col4a5, Snw1, Haao, Nr1h4, Klk1b3, Kifc1, Tff3, Sae1, Prelid1, Fbp1, Esd, Ndufb10, Slc6a18, Eci3, Pc, Podxl, Tacr1, Dpys, Cad, Aadat,
Uqcc2, Cp, Slc25a10, Pllp, Lgals1, Tatdn2, Pgrmc2, Ppp4r3a, Txn1, Rai14, Cyb5a, Acaa1b, Adtrp, Lgals8, Baat, G3bp2, Scn4a, Idh3g, Fmo3, Dhrs3, Babam1, Ccn2, Ppa1, Atp5mc1, Vdac3,
Bpnt1, Fos, Psma1, Slc3a1, Ghdc, Kmt2b, Vps51, Fth1, Nnt, Srsf3, Mgat3, Pfdn5, Sdhd, Egf, Khk, Stmn1, Manbal, Glyatl2, Folr1, Dapk1, Acp2, Sdcbp, Ethe1, Macrod1, Zeb1,
Dgkg, Hrg, Gabarap, Pabir1, Prmt2ip, Lsm10, Eif2s1, Lrpap1, Cd74, Tpt1, RGD1564906, Pck1, Tsc22d1
